IRF4 (DataSet_03_134)
Homo sapiens, KnockTF

Method: differential expression after knockdown or knockout of a transcription factor or cofactor; direction is not given

Most changed genes, in the source's order (500):
IFNG, CCL2, IFI27, SH3GL2, GBP5, PCDHB2, PTPN20, IFI44L, IRGM, PCDHB7, KRTAP9-9, C1QTNF4, LINC02860, CPXM1, NEURL3, RRN3P3, MGC27382, NPY5R, CYB5R2, LRRN1, OR2C3, IFNB1, MAGEB6, ZNF620, OR2L13,
FBLN5, PAGE4, PRG4, XAF1, ZDHHC15, ZNF57, SOST, RAET1E, FSIP2, LOC100294362, SLC27A6, CCDC102B, MYOM1, JCHAIN, IL27, FLG, SV2A, GCM2, LUZP4, FETUB, ZIC3, ZFPM2, KHDC1L, FAM201A, LOC100240734,
PALM2AKAP2, RSAD2, ZNF808, GAS8-AS1, ANP32D, C11orf40, IL21, TMEM26, GUCY1B2, ANKRD30BP2, CXCL9, ZNF32, MMP20, TSTD2, NEURL2, GARIN2, CAPN14, TAS2R16, ZNF229, SLC26A8, SLC25A31, EVI2B, GRM6, GKN1, PNMA6A,
GML, AMOT, CPB1, CCL25, BTF3P11, RPL23AP53, GBP4, HSH2D, ZCCHC12, NMBR, TNNI1, TRIM58, BHMT, HBD, TACR3, ADGRG2, C1orf220, CXCL11, IL18, DNAJC5G, IDO1, ZNF703, SLC13A2, DDX25, TRHR,
KCNA5, SGCZ, GLT1D1, CNTN3, SIGLEC5, GZMA, SIRPB2, LRRC19, GSC2, FAM187B, CSN1S1, SPRR2C, KLRC4, LOC100132356, UMOD, DPPA5, AADACL2, TMEM31, TSNAXIP1, LMTK3, ARMC2, PURB, ATP6V0A4, TAF1L, CFAP57,
IL26, PHYHD1, UPK2, CNRIP1, TRIM71, LOC339568, BPESC1, VTCN1, PXDNL, PRAME, RXRG, SHTN1, RGL4, NKX2-3, TTLL13, MGAT4C, HORMAD1, ZNF251, OR2J3, EDDM3B, MAL2, CAGE1, IFNA21, KCNS3, PAGE5,
ASAH2B, TAS2R41, SLC17A8, TMEM229B, TH, SLC2A12, HYDIN, PSCA, ARMC3, ASB11, DBIL5P2, MCHR2, BCO1, IFNE, STX19, OLFM3, CYP11B2, FAM124B, IL17D, CHST8, SLC38A11, CCR9, RNASE2CP, USP26, PCDH8,
CAPN11, RNASE3, ADGRG4, ZNF100, NNMT, MYL3, CAPZA3, TTC36, CLRN3, ARSA, SERPINB4, SULT2B1, SEMG1, WFDC11, SLC16A2, DEFB123, ZSWIM2, RDH16, DYDC1, VAT1L, LANCL3, ZSCAN12P1, BTBD18, FEV, LOC401052,
ST6GALNAC1, RASGEF1A, SPRR1B, CXCL10, CRISP1, LINC02870, TDO2, PABPC5, NEUROD6, MIR646HG, COL6A5, ALPK2, SOX1, ABCB11, VSTM1, MIR4313, KRTAP1-5, IGFBPL1, OPALIN, ZNF558, IL10, PLA2G2E, AANAT, CSF2, SPACA4,
UGT2B28, FAM169BP, CAP2, FNDC1, SLC30A10, ATP6V1G3, LILRP2, TAS2R19, CALML5, APCDD1, KRT6A, FGF10, CLEC4GP1, MGC16025, RNASE11, RASD1, DEFB125, MIR205, LYG2, LOC100134368, CYP2F1, ZNF750, ZFP3, PANX3, GABRA6,
PDE6H, TRPM4, CLUL1, VRTN, HOXA5, SERPING1, NRG4, CFAP161, POU4F2, IMPA2, LPO, ATCAY, PGBDF, PRSS30P, GRIP2, ZNF366, APRG1, C17orf78, CST9L, PRPH, PPFIA2, ASZ1, SAA3P, SERPINF2, TAAR8,
SNCB, MAGEA12, FMO9P, TNFSF13B, GCNT2, PCDHB3, KRT25, SPNS3, ALDH1A2, SMTNL2, LGALS3BP, DYDC2, OR5K1, DMBX1, CLEC5A, TAAR1, SLCO6A1, PPM1J, MYF5, FSCN2, TAC1, RPS6KL1, F13B, UGT2B17, MAP7D2,
GARIN1A, NKG7, ZG16, ZNF28, NECTIN4, KCNU1, IMPG1, RHOBTB1, IL12RB2, PSORS1C3, KCNA10, PDZD9, CRISP3, OAT, SLITRK1, GPX8, NAALADL2, IFNA8, LVRN, LOC375196, CCDC110, SLC39A12, KCNK12, SLC12A5, ZIC2,
IYD, ZNF480, SSPOP, C3AR1, CEMP1, HOXD4, RCVRN, KLHL13, IFIT1, C16orf78, VANGL2, LIPI, PLVAP, COLEC10, ARNT2, ZNF132, KCTD19, NECAB1, TDRD5, GALNTL6, PVALB, SLC45A1, S100G, SLC7A14, WFDC13,
TRIML2, MMP10, INPP5J, CDKN2B-AS1, HPD, PSTPIP2, TCAM1P, C22orf31, SPG7, NPHS1, TREML2, LOC148709, TEC, QRFPR, SLC19A4P, GRIA2, FGD4, TMEM72, IFNA7, SLC16A4, GBP1, NANOG, ZDHHC8BP, C11orf96, GABARAPL3,
TAAR9, PNPLA3, MIR10A, TKTL1, IFI6, PTPRF, XCL1, FERD3L, TCHH, DDX53, ZNF541, LOC154872, ZNF205, TMEM45A, HBM, LMX1B, LOC200772, FOXL1, COL9A1, PRRG1, SLC4A9, HEY1, FAM184B, N4BP3, TAS2R1,
CCRL2, GRID2, PPEF2, NPVF, RNF128, SSC5D, IRX3, LILRA4, CA10, TSPY1, USH2A, HSD17B2, CFAP263, MYBPH, ZNF610, SLC44A3, CTPS2, ABCB4, LOC283731, GNLY, WNT7A, CD1B, INTU, ANO5, ST8SIA2,
RLBP1, SLC67A1-AS, C9orf43, RIT2, ARL5C, UMODL1-AS1, MIPOL1, SPOCK1, CCDC54, UPK1A, KCND2, ITGA1, CRYGN, HLA-DQA1, NKAIN1, CCL1, FREM1, FGF23, CLEC12B, MLF1, SFTA1P, ATXN3L, S100P, PRSS50, CFAP47,
CRYBA1, MMRN1, GRB14, STATH, CLDN8, ELOVL2, GUSBP1, RERGL, BCAS1, CFHR3, CTAG2, MDFI, PTCH2, PHF11, MAGEB4, GRK1, CDC50B, SMCO1, IQCF5, CD5L, SLC16A14, MTMR9LP, ARHGAP36, ACSM2A, OR2A4,
ACP3, ANKRD30B, IL7R, DPEP3, TNMD, CLDN23, FAM174B, DDO, PAQR9, NCKAP5, MYO1F, PATE1, RALYL, LRRC31, HSPA12A, SLC5A4, ZNF607, MUC13, SEPTIN3, GPR34, FGG, MYL2, SLC25A21, SLC38A3, GAS2
